Organism: Rattus norvegicus
Source: Enrichr library DrugMatrix
Set type: genes differentially expressed in rat or human cells and tissues after a compound
Resource: https://ntp.niehs.nih.gov/drugmatrix/

Up-regulated or higher (275):
Rnf5, Rcl1, Vegfa, Suclg1, Sert1, Akr1d1, Fahd1, Gstt3, Tmem205, Crot, Cyb5a, Sult1e1, Cdc50a, Fbxw5, Grhpr, Fabp1, C3, Scp2, HIST1H4B, Wbp2, Cavin3, Azgp1, Atp5f1a, Stmp1, Cox7b,
Slc22a18, Cyp51, Pck1, Hmga2, C10h5orf15, Ak2, Foxa2, Stradb, LOC120101643, Osgin1, Mcee, Marchf6, Gstm1, Gsta3, Ptger3, Cyp3a23-3a1, Pecr, Nit1, Dhtkd1, Lamp1, Lamp2, Lrpap1, Gclm, Upb1, Napa, Sypl1,
Echs1, Dstn, Wbp1l, Ctsc, Akr1c14, Rbm8a, Enpp1, Pacc1, Man1a1, Ndufa3, Slc25a30, Gjb1, Sdhd, Tor1a, Slc10a1, Serpina3m, Canx, Chst10, Msmo1, Tm9sf2, Apoe, Rps11, Cxxc5, Abhd14b, Tacr1,
Zfyve21, Mtarc1, Hadhb, Rhoa, Serping1, Secisbp2l, Fahd2a, Aadat, Sds, Hp, Baat, Adhfe1, Slc37a4, Higd2a, Mrpl9, Ranbp9, Hmgcs1, Cast, Dcxr, Ppm1b, Rpl10, Comt, Dnaja2, Cops9, Kank1,
Sqor, Uqcrc2, Lgals8, Psma2, Nqo1, Decr1, Enpp2, Pon2, Tmbim6, Pnp, Cnn3, Mrpl53, Fbxo9, Hadh, Gusb, Apoa5, Uox, Mgst1, Trap1, Jade1, Dpyd, Sccpdh, Plpbp, Ephx1, Mvd,
Gne, Slc25a10, Aldh6a1, Eef2, Fth1, Pbld1, Abat, Emc3, Npm1, Glyatl2, Gk, Srd5a1, Srsf5, Adh4, Ak3, Adi1, Nlgn2, Retreg1, Pigr, Amacr, Cpeb4, Cmbl, Apoa1, Akr7a3, Furin,
LOC494529, Ndfip1, Net1, Vrk3, Pxmp2, Auh, Slc19a2, Mrps35, Cpq, UGT1A6, Slc38a3, Acox2, Mpc1, Cdo1, Cdh17, Tmem176a, Gch1, Hhex, C1s, Selenop, Mgat4b, Ehhadh, Nop53, Kat2b, Klf9,
Bcar3, Mgmt, Lrp1, Ei24, Hibadh, Dio1, Pabir1, Rdh16, Abcb11, Pnpla2, Cyp2e1, SULT1C1, Nr1d2, Rida, Acss2, Lcat, Klf15, Fam120a, Cycs, Rab5if, G6pc1, Lamtor2, C4bpa, Kmt2b, Snx5,
Cyp3a18, Araf, Nit2, Fads1, Fads2, Eci3, Atp5mc3, Atp5f1c, Psma5, Serpina3c, Insig2, Cp, Cyp2a2, Acaa1b, Glod5, Tmem14c, Ece1, Sult2a1, Golga7, Acsl1, Prdx1, Pgrmc1, Cth, Ccs, Rnase4,
Selenbp1, Fmc1, Plekhb1, Ang, Abcc2, Asgr2, Acadm, Cxcl12, Ugp2, Aifm1, Sc5d, Cyp7a1, Hsd17b2, Eif5, Sephs1, Cyp2c6, Cebpa, Slc27a2, Idi1, Psma1, Slco1a1, Pold4, Ctsh, Carhsp1, Oaf,
Tceal8, Rnf130, Tmem150a, Tmt1a, Ube2l6, Cyp1a2, Hexa, Cstb, Cpt1a, Hacl1, Chpt1, Pdia3, Fabp7, Ugdh, Clp1, Adtrp, Pon1, Gsta2, Cdh1, Apoa2, Aldh3a2, Hsd17b6, Pex5, Bcap31

Down-regulated or lower (325):
Gnmt, Ethe1, Nrep, Psmc2, Cyp2c11, Acad8, Eif4g2, Sult1a1, Agpat2, Tubb4b, Ccl6, Rbp1, Cbs, HSD3B, Cltc, Mrpl15, Gars1, Rack1, Nr1i2, Ndufv2, Sec22b, Pdcd6ip, Havcr1, Nedd4, Manf,
Tuba1b, Spcs3, Rps15, Slc25a25, Pah, Igfbp3, Fmo1, Park7, Ldhal1, Cd302, Immt, Cxcl9, Pklr, Rab38, Alad, Reep6, Mrps12, Ntmt1, Phb2, Phlda3, Mdh2, Rpl32, Stat2, Tsku, Fos,
F10, Naxe, Gchfr, Pitpnb, Btg2, Pts, Ubl4a, Abcc6, Papss2, Crem, Tmed7, Sdf2l1, Babam2, Kcna2, Fam98a, Prodh2, Sod1, C1qbp, Rpl39, Rpl23, Tars1, Csrp1, Gspt1, Wfdc2, Serpina3n,
Asgr1, Arl1, Khk, Ghdc, Mbl1, Fcgrt, Acaa2, Rps17, Psmd2, Gabarap, Tagln2, Rps19, Stard10, Srm, Fkbp11, Ssr2, Farsb, Ppp1r3c, Slc34a2, Pmvk, Hspa8, Fech, Nedd8, Nr1h4, Serp1,
Hmgn1, Prph, Ca3, Creld2, Adora3, Eif3h, Ugt2b15, Stac3, Acly, Tsen34, Sumo3, Tmem50a, Tsc22d1, Nipsnap1, Orm1, Fetub, Ldha, Mat1a, Sars1, Sec11a, Serbp1, Bmal1, Bsg, Eif2s2, C1qa,
Shmt2, Cpn1, Csad, Acadl, Nme2, Sdhb, Ndufb8, Mpst, Kdelr2, Plk2, Alas2, Ssna1, St3gal6, Rnf8, Pfdn1, Pdia4, Hspa5, Hsbp1, Mrps33, Dhrs1, Haao, Tgoln2, Cd74, Atp5mc1, Rarres2,
Mmp2, Gadd45gip1, Lgalsl, Stt3b, Aspg, Slco2b1, Pxmp4, Dnpep, LOC366772, Psma6, Ddx1, Map2k5, Pgap6, Scn4a, Tram1, Eln, Rpl6, Mpnd, Ces1c, Acta2, Eif4a1, Bzw1, G0s2, C1qb, Fasn,
Gck, Tnfrsf9, Mrps5, Vtn, Tprg1l, Notch2, Akr1a1, Fgb, C18h18orf32, Clpx, Tpt1, Rpsa, Slc25a3, Snw1, Gdi2, Cfi, Lman1, Bkgd, Nus1, Macrod1, Pgk1, Ddc, Ttc13, Hrg, Psmd13,
Spp2, Mtarc2, Tfrc, RGD1563521, Hikeshi, Uqcc2, Eif2s1, Wdr13, Mrpl28, LOC100125365, Amigo3, C1qc, Flna, Ttn, Gda, Selenof, Atp5f1d, Uso1, Tmed10, Prdx2, Apoc1, Mif, Sephs2, Hspe1, Psmd11,
Erp29, Pgam1, Tgm2, Banf1, Tmem97, Sar1b, F5, Ppa1, Serpina10, Tyrobp, Smad5, Acadvl, Cope, Ola1, Mrps25, Ube2b, Luc7l2, C1h11orf58, Kynu, Ostf1, Sparc, Tst, Timm13, RGD1309362, Usp3,
Itih3, Col4a1, Dusp2, Pfkfb1, Ehd1, Esd, Cpb2, C4bpb, Prdx4, Rpl12, Pttg1ip, Icam1, Adra2b, Ndufa5, Rnf10, Dnase1l3, Cxcl1, Tarbp2, Slc16a1, Plbd2, Rps3a, Cideb, Hspb3, Chkb, Psmb7,
Naxd, Nptxr, Tat, Cd14, Myadm, Ahcy, Yars1, Apcs, Hao2, Psmg1, Nsdhl, Samm50, Adh1c, Cyp2c22, Rai14, Rrp7a, Urah, Pemt, Ndufb10, RGD1561181, Cisd1, P4hb, Gbe1, Tmed9, Yipf5,
Mogs, Rab11a, A2m, Npc2, Gc, Urod, Lage3, Rps8, Ephx2, Pdia5, Itm2c, Ndufs7, Sec23b, Spon2, Pnrc1, Bckdhb, Cisd3, Psme1, Psmb4, Puf60, Gpm6a, Cdkn1a, Fcna, Alb, Tcp1

Gene set: Tacrine-24 mg/kg in Water-Rat-Liver-5d
